Gene set: CPC008 VCAP 6H-ncgc00238427-01-10.0
Species: Homo sapiens
Database: Enrichr library LINCS L1000 Chem Pert
Set type: genes differentially expressed after treatment with a drug or compound
Resource: https://clue.io/

Up-regulated or higher (20):
- CCL18 (C-C motif chemokine ligand 18)
- ACO2 (aconitase 2)
- GAP43 (growth associated protein 43)
- ASPN (asporin)
- ASPH (aspartate beta-hydroxylase)
- TM4SF1 (transmembrane 4 L six family member 1)
- PPIL2 (peptidylprolyl isomerase like 2)
- CREB3L1 (cAMP responsive element binding protein 3 like 1)
- CCNA2 (cyclin A2)
- CALM1 (calmodulin 1)
- CASKIN2 (CASK interacting protein 2)
- H4C4 (H4 clustered histone 4)
- ALDH6A1 (aldehyde dehydrogenase 6 family member A1)
- CCHCR1 (coiled-coil alpha-helical rod protein 1)
- ELAVL4 (ELAV like RNA binding protein 4)
- ETV5 (ETS variant transcription factor 5)
- CDC45 (cell division cycle 45)
- BCL2L1 (BCL2 like 1)
- NOTCH1 (notch receptor 1)
- APOE (apolipoprotein E)

Down-regulated or lower (15):
ANKRD36BP2, AOX1, ARID4B, ATP2B2, CALY, CTRB2, GJB3, HIC2, ITGA2B, ITGB4, PCLAF, STAMBP, TRAM2, ZNF821, ZNF83
